# CPC006 SW620 6H-BRD-K19295594-11.1

Organism: Homo sapiens
Source: Enrichr library LINCS L1000 Chem Pert
Set type: genes differentially expressed after treatment with a drug or compound
Resource: https://clue.io/

Up-regulated or higher (79):
ADCY2, AK2, AP1M2, AP2S1, AQP1, ARHGAP33, ARHGAP35, ARL6IP1, ARSD, ASAP2, ASRGL1, ATG9A, ATP2B1, ATP2B3, ATXN2L, B9D2, BAP1, BCLAF1, BHLHE40, BRCA2, CACYBP, CAPN10, CARMIL1, CCDC106, CCDC91,
CCHCR1, CCL25, CD44, CDC40, CDH3, CEP72, CHD8, CLN8, CREB3L1, CTF1, DLEC1, DUSP5, EEA1, EN1, EP400, FAIM, FAM149B1, FOXC2, GPR107, GPR22, GPRASP3, GRID2, GYS1, H2BC8, H4C4,
HEBP1, HEMK1, HLF, HNF4G, HOMER2, HSD17B11, JPT2, KBTBD2, LAP3, MVB12B, NAXD, NHLRC2, NPR2, PCDH7, REX1BD, SH3BP5, SLC27A3, SLC5A6, SMC1A, TFPI, TM4SF1, UBE2C, UBQLN2, URI1, UTP14A,
XYLB, ZNF839, ZNF93, ZYX

Down-regulated or lower (35):
ADAMTS2 AGGF1 ALOX5 ASF1A CAPRIN2 CCDC92 CDK17 CEP97 CHD3 CHST3 COPB2 CRB1 CYP2A7 DDX17 DLG1 DUSP1 EED EGFR ERBB2 GRB10 GRK3 HTR5A IFT122 IL12A ITCH
ITSN1 KRT31 LHCGR MCOLN1 NRIP1 P2RY2 PFKL PRKACA SLC35F6 ZNF443
